Set: CPC006 HEPG2 6H-pifithrin- ?-10.0
Species: Homo sapiens
Database: Enrichr library LINCS L1000 Chem Pert
Set type: genes differentially expressed after treatment with a drug or compound
Resource: https://clue.io/

Up-regulated or higher (52):
- ADH5 (alcohol dehydrogenase 5 (class III), chi polypeptide)
- ALDOB (aldolase, fructose-bisphosphate B)
- AMZ2 (archaelysin family metallopeptidase 2)
- APOE (apolipoprotein E)
- ASRGL1 (asparaginase and isoaspartyl peptidase 1)
- ATRAID (all-trans retinoic acid induced differentiation factor)
- B3GALT1 (beta-1,3-galactosyltransferase 1)
- BNC2 (basonuclin zinc finger protein 2)
- BRD3OS (BRD3 opposite strand)
- BSPRY (B-box and SPRY domain containing)
- C5 (complement C5)
- CASKIN2 (CASK interacting protein 2)
- CBX8 (chromobox 8)
- CD81 (CD81 molecule)
- CDH3 (cadherin 3)
- CDHR1 (cadherin related family member 1)
- CIZ1 (CDKN1A interacting zinc finger protein 1)
- CLDN7 (claudin 7)
- CLN3 (CLN3 lysosomal/endosomal transmembrane protein, battenin)
- CNTN1 (contactin 1)
- CPSF7 (cleavage and polyadenylation specific factor 7)
- CTNND2 (catenin delta 2)
- CUL4B (cullin 4B)
- DBH (dopamine beta-hydroxylase)
- DNAJC4 (DnaJ heat shock protein family (Hsp40) member C4)
- DTL (denticleless E3 ubiquitin protein ligase adapter)
- ERAP1 (endoplasmic reticulum aminopeptidase 1)
- ERGIC3 (ERGIC and golgi 3)
- ERLIN1 (ER lipid raft associated 1)
- HSPH1 (heat shock protein family H (Hsp110) member 1)
- IARS1 (isoleucyl-tRNA synthetase 1)
- IFNGR1 (interferon gamma receptor 1)
- IGF2R (insulin like growth factor 2 receptor)
- IGFALS (insulin like growth factor binding protein acid labile subunit)
- IGHM (immunoglobulin heavy constant mu)
- IL17RC (interleukin 17 receptor C)
- ITGB5 (integrin subunit beta 5)
- ITGB6 (integrin subunit beta 6)
- MAIP1 (matrix AAA peptidase interacting protein 1)
- MELK (maternal embryonic leucine zipper kinase)
- NR0B2 (nuclear receptor subfamily 0 group B member 2)
- NUP85 (nucleoporin 85)
- OR2J3 (olfactory receptor family 2 subfamily J member 3)
- PLXNA1 (plexin A1)
- SLC25A13 (solute carrier family 25 member 13)
- SLC5A6 (solute carrier family 5 member 6)
- SMC1A (structural maintenance of chromosomes 1A)
- SYNGR3 (synaptogyrin 3)
- TBC1D1 (TBC1 domain family member 1)
- TOX4 (TOX high mobility group box family member 4)
- ZNF821 (zinc finger protein 821)
- ZNF83 (zinc finger protein 83)

Down-regulated or lower (79):
- ACAD8 (acyl-CoA dehydrogenase family member 8)
- ADAMTS7 (ADAM metallopeptidase with thrombospondin type 1 motif 7)
- ADGRB1 (adhesion G protein-coupled receptor B1)
- ADGRB3 (adhesion G protein-coupled receptor B3)
- ADGRV1 (adhesion G protein-coupled receptor V1)
- AFF1 (ALF transcription elongation factor 1)
- AGPAT1 (1-acylglycerol-3-phosphate O-acyltransferase 1)
- ALDH9A1 (aldehyde dehydrogenase 9 family member A1)
- ALDOA (aldolase, fructose-bisphosphate A)
- ANXA11 (annexin A11)
- AP3S2 (adaptor related protein complex 3 subunit sigma 2)
- APRT (adenine phosphoribosyltransferase)
- ARID1A (AT-rich interaction domain 1A)
- ARID3B (AT-rich interaction domain 3B)
- ARID4B (AT-rich interaction domain 4B)
- ATP6V0A2 (ATPase H+ transporting V0 subunit a2)
- ATP9A (ATPase phospholipid transporting 9A)
- ATXN10 (ataxin 10)
- BAHD1 (bromo adjacent homology domain containing 1)
- BDNF (brain derived neurotrophic factor)
- BEND5 (BEN domain containing 5)
- BHMT2 (betaine--homocysteine S-methyltransferase 2)
- BMP3 (bone morphogenetic protein 3)
- C6orf62 (chromosome 6 open reading frame 62)
- CA4 (carbonic anhydrase 4)
- CACNB1 (calcium voltage-gated channel auxiliary subunit beta 1)
- CBFA2T2 (CBFA2/RUNX1 partner transcriptional co-repressor 2)
- CCDC33 (coiled-coil domain containing 33)
- CCL5 (C-C motif chemokine ligand 5)
- CHRNG (cholinergic receptor nicotinic gamma subunit)
- CLEC1B (C-type lectin domain family 1 member B)
- CLEC2B (C-type lectin domain family 2 member B)
- CNTLN (centlein)
- COPS7B (COP9 signalosome subunit 7B)
- DAG1 (dystroglycan 1)
- DAXX (death domain associated protein)
- DNAH3 (dynein axonemal heavy chain 3)
- DRD1 (dopamine receptor D1)
- DYNLT3 (dynein light chain Tctex-type 3)
- EFCAB11 (EF-hand calcium binding domain 11)
- EHMT1 (euchromatic histone lysine methyltransferase 1)
- EPAS1 (endothelial PAS domain protein 1)
- EPS8 (EGFR pathway substrate 8, signaling adaptor)
- EYA2 (EYA transcriptional coactivator and phosphatase 2)
- FAM234B (family with sequence similarity 234 member B)
- FMO2 (flavin containing dimethylaniline monoxygenase 2)
- FOXG1 (forkhead box G1)
- GART (phosphoribosylglycinamide formyltransferase, phosphoribosylglycinamide synthetase, phosphoribosylaminoimidazole synthetase)
- GFAP (glial fibrillary acidic protein)
- HADHA (hydroxyacyl-CoA dehydrogenase trifunctional multienzyme complex subunit alpha)
- HCG4B (HLA complex group 4B)
- HDAC6 (histone deacetylase 6)
- HOXD10 (homeobox D10)
- IDH1 (isocitrate dehydrogenase (NADP(+)) 1)
- IFNA2 (interferon alpha 2)
- ITGA2B (integrin subunit alpha 2b)
- ITGB3 (integrin subunit beta 3)
- KEAP1 (kelch like ECH associated protein 1)
- MRM1 (mitochondrial rRNA methyltransferase 1)
- NALF2 (NALCN channel auxiliary factor 2)
- NPBWR2 (neuropeptides B and W receptor 2)
- NPHS1 (NPHS1 adhesion molecule, nephrin)
- NPRL3 (NPR3 like, GATOR1 complex subunit)
- NR2F6 (nuclear receptor subfamily 2 group F member 6)
- NRF1 (nuclear respiratory factor 1)
- ODAD2 (outer dynein arm docking complex subunit 2)
- PMP22 (peripheral myelin protein 22)
- PMPCA (peptidase, mitochondrial processing subunit alpha)
- PNLIPRP2 (pancreatic lipase related protein 2 (gene/pseudogene))
- PPP2R3C (protein phosphatase 2 regulatory subunit B''gamma)
- PSORS1C2 (psoriasis susceptibility 1 candidate 2)
- RARB (retinoic acid receptor beta)
- REEP4 (receptor accessory protein 4)
- RETREG2 (reticulophagy regulator family member 2)
- RNH1 (ribonuclease/angiogenin inhibitor 1)
- SOX11 (SRY-box transcription factor 11)
- SPAG7 (sperm associated antigen 7)
- ST3GAL6 (ST3 beta-galactoside alpha-2,3-sialyltransferase 6)
- TLE1 (TLE family member 1, transcriptional corepressor)
